# Trajectories Kidney Injury Progression GSE126805 3

Organism: Homo sapiens
Source: Enrichr library RNAseq Automatic GEO Signatures Human
Set type: genes differentially expressed between conditions of a GEO RNA-seq study

Up-regulated or higher (250):
ADAMTS7P4 RPL15 CCDC102B PDCD4 ZNF19 LRRC27 LIN9 EIF4A2 ZNF816 ECRG4 CECR7 P2RY13 CD44 DENND11 HLA-DPB1 FIBIN CCDC146 THEMIS SMIM35 ADH1A CPA1 ASPN CD96 PTEN EIF4B
NHSL1 IL16 THNSL1 HNMT PER2 NREP CAMK4 GZMB MPEG1 EXOSC5 MRO KLRG1 CD3E SCN4B KLHL20 KLRK1 CLEC4A LFNG RTP4 SESN3 CCL4 TNS1 SMURF2 ZNF594 ZBED8
ZFP82 RGS18 SLAMF7 ING4 THYN1 ZNF540 GBP5 CXCL9 TRIM56 CD3G TACR2 CD3D KLRF1 KAT14 DNAH5 BCAS1 CCDC127 EEF1A1 TMEM71 CD48 TTC5 FAM111A WDFY4 CSF2RA KIF22
CXCL12 TRIM59 SH2D1A FGL2 EIF3L FAXDC2 GZMA DAPP1 SAXO4 CYP3A7 FBLN5 CREB5 ENTPD3 CRYBB3 LPAR1 SSPN GTF2H5 BMP4 CCDC15 ZNF106 MYH10 TP53INP1 CTSW TEF SPATA31F3
NPR3 SKIDA1 RDH5 TCEANC2 SAMD13 SPATA17 ADH1B FCER1A LCK GZMH MCM7 STMN1 IGBP1 EIF3H TRDC STAU1 EVI2A RAC2 ERICH4 LZIC BBS10 ZSCAN26 HCST CD52 ZFP62
TRBC1 LSAMP PTPRC RPL3 SUPT4H1 STX7 ZNF691 KCTD16 NFIA STK4 RP5-1052I5.2 CRIP1 OLFML3 MAD2L1 RP11-553P9.1 CLEC2D PPIL6 GGTA1P IGFBP3 ARLN HBA2 RBM4B CYP3A4 CRBN MARCKS
MFAP4 SP140 HAAO R3HCC1L GM2A PRF1 THY1 RNF146 CD2 ADSS1 ZNF541 KLRB1 KCNQ3 HBB TRBC2 GNLY TRAC FYN CLNS1A OTULINL TAGAP PTN GRIN2A LUM BTN3A1
ZNF610 PDE5A ARL4A CD1C ETV1 MAT2B ETV4 ANGPTL1 ZBTB14 GDF6 PRKCB CLEC10A CCND2 MOXD1 LIX1 NKG7 SLC30A8 IL2RG CX3CR1 SELPLG GFRA1 ALDH3A2 P2RY14 HBA1 MASP1
SOX4 EVI2B RSL1D1 CRTAM GVINP1 MIR1915HG CC2D2A TAFA1 DIP2C ZNF285 GDF7 CST7 SLC40A1 GALNT11 CPA3 CD8A NEGR1 TMEM170A ABCD2 RDH12 PAQR7 SLC7A13 FAM217B TNC ECM2
MEST ZNF69 ARHGAP15 CCL5 DCX TGFB2 SUGCT BCL11A PER3 SELENOP HAO2 POLE3 JAML IFT52 PARP2 CXCL11 CYBRD1 ALX1 TNMD TENT5A AR PNPLA1 ALAD TMEM273 GZMK

Down-regulated or lower (250):
AACS, ABLIM2, ABTB3, AC006978.6, AC141586.5, ACTR3C, ADAMTS1, ADAMTS4, ADAMTSL4, ADIPOR2, ADRA2C, AGT, AHCYL1, AKAP8, AKIRIN1, AL513523.1, AL513523.2, ALG2, AMACR, AMFR, ANGPTL4, ANXA11, APOLD1, ARHGAP6, ARL4D,
ATP1A1, ATP2A2, BCL3, BCL7B, BMAL1, BSND, C11orf96, C1RL, C2, C4A, C4B, C5AR1, C6, C6orf89, C9, CA13, CALCR, CANX, CCDC47, CCNL1, CDH19, CDKN1C, CEACAM1, CEBPB, CEBPD,
CERS2, CES4A, CGA, CHI3L1, CHRD, CISH, CKB, CLTC, CMAHP, CNOT11, COQ10B, CPD, CRELD2, CRIP3, CSRNP1, CYC1, CYCS, CYP26B1, CYP51A1, DBI, DESI1, DHRS13, DIAPH1, DOCK5, DUSP1,
DUSP23, EGR1, EIF2AK3, EMILIN3, ENDOD1, EPB41, ESRRA, ETS2, FADS1, FADS3, FAM199X, FAM20A, FCN3, FERMT2, FGFR2, FLOT1, FLT1, FOS, FPGS, FRY, GABARAPL1, GADD45A, GADD45B, GALNT2, GFPT1,
GGTLC3, GPR107, GPR4, GPX2, HEXB, HIF1A, HNRNPAB, HOOK2, HYOU1, IFFO2, IFITM3, IGF2R, IGFLR1, IGSF3, IL33R, IL6ST, INTS3, ITGAV, ITPKB, ITPR1, ITPRIP, JUNB, KIAA0040, KIFBP, KMT2B,
LAPTM4B, LBP, LDHA, LDLR, LPIN3, LRP10, LRRC4, MEGF11, MFSD2A, MICA, MTFP1, MTRF1L, NAMPT, NAPSA, NFIL3, NFKBIA, NKAIN4, NOMO2, NPAS2, NPC1, NPR1, NR4A1, NR4A2, NRBP2, NSUN5P2,
OSMR, P3H2, PABPN1, PCDH1, PCP4, PDE11A, PDK4, PHC2, PIM3, PIP4P1, PITPNM2, PLAAT4, PLIN5, PLP1, PLPP3, PLTP, PPIF, PPP1R1A, PPP2R3A, PREB, PRKAR2A, PTP4A1, PTPN1, PVR, RAB15,
RAB20, RAB5IF, RASD1, RASGRF1, RASSF4, RBPMS, RERE, RETREG1, RFFL, RGS2, RGS3, RMC1, RNF213, RRBP1, RUNDC1, S1PR3, SAMD5, SASH1, SEMA4B, SERPINA1, SERPINA3, SH3BP2, SLC25A18, SLC25A25, SLC25A29,
SLC25A3, SLC27A3, SLC35D2, SLC39A14, SLC43A1, SLC49A4, SLC6A17, SLCO4A1, SMPD1, SNX10, SOCS3, SOD2, SOX9, SPAAR, SPAG4, SPCS3, SPOCK1, SPP1, STAT3, SYNE2, TADA2B, TBC1D30, TEAD4, TESK1, TFE3,
TFRC, TGFBR3, TGM2, THBD, TINAGL1, TKT, TMEM61, TNFRSF1A, TNIP2, TRAF4, TRNP1, TTC39A, TYMP, TYRO3, U2AF1L4, UNC5CL, VASN, VPS4A, WHR1, WNT3, XBP1, YBX3, ZDHHC5, ZFAND5, ZFP36

Study: GSE126805
